Gene list: A549 SELISISTAT 100NM 24H
Species: Homo sapiens
Database: Enrichr library Sciplex Drug Perturbation Signatures 2025
Set type: genes differentially expressed after treatment with a drug or compound
Resource: https://jaspar.elixir.no/

Up-regulated or higher (500):
ECT2, SLC38A9, PLK2, BRCA1, WDR11, SLC39A11, SSB, PITPNA, PHGDH, CACNB4, NSD2, SLC7A7, UBE2O, WDR33, PDIA3, PDIA6, SETX, SMURF1, ASIC1, LPIN1, MEIS2, NASP, SMG7, CEP112, ISG20L2,
PLPP1, UNKL, PNPT1, VPS72, HACL2, PRKCA, CD44, PTPN3, MARCHF7, CASK, PTPRG, ALDH1A1, SRPK1, KTN1, BCL11B, RC3H1, DAZAP2, ANXA4, PTK2, GLO1, HACD3, SLC25A5, S100A4, ATP6AP1, WAC,
TANGO6, SLC27A4, TRIM44, TGFB1, VPS45, DDX52, CREBBP, HSP90B1, CNOT1, UTP4, PPP1CB, EPN2, PCDHB16, CORO1C, AGFG1, CCT3, SMYD3, MTCL2, CCDC14, TAF1, ATG13, SBNO1, NEIL3, SNRPB, TPI1,
PRR14L, DTNB, FN1, FBXW2, IGSF11, MAGI3, MUSK, CTR9, WWOX, GAPDH, METTL8, LRP6, KHSRP, DNAJC5, CDK5RAP2, HUWE1, CNOT6, GINS1, CLIP2, GNPNAT1, NVL, EIF4B, PPIP5K2, UCHL1, SON,
FBXO17, EXO1, ENAH, KNOP1, ABCB8, RAD21, FDPS, ZFHX3, SLC6A16, WBP11, DIAPH2, TTC8, DIMT1, NUP160, NUP210, MSRB3, SLC2A6, IGSF3, LMF2, HNF1A, GGA3, HDAC4, KATNBL1, ANKRD17, SULT2B1,
RNF19A, AKR1C1, TOMM7, PHLPP1, KCNH8, ANKRD28, TGFBRAP1, DENND1A, PKM, LMAN2, LRCH3, BMS1, ANAPC16, SSR2, ATXN7, HSPH1, INVS, CSNK1G2, SLC38A6, FTL, EREG, MTREX, HNRNPA2B1, SACK1D, STAT3,
FAM168B, EP400, SLCO3A1, NECTIN3, GPBP1L1, CFH, LASP1, DNM1L, RNF121, ESCO2, ABHD12, POLR3A, ERMP1, AMBRA1, SPATS2L, EPHX1, COX6A1, LCOR, JMJD1C, KHDRBS1, CELSR1, TJP1, NUP205, AKAP1, FBXO36,
ABTB3, FARP1, GPC6, MORC4, G3BP1, DIPK1A, MSI2, PROSER3, CHD4, SEC16A, DCLK2, DIAPH1, POLR1D, PRRC2C, TRIP12, NAE1, BMPR1A, ASPM, AKAP10, ACACA, FANCC, MTHFD1, PCNX1, MTDH, ITCH,
EIF3I, ASAP2, CLDN2, SDHB, PDS5B, COL26A1, CHTOP, SMARCA2, PHF14, STK32B, MICU3, PSMA4, SCARB2, APEX1, CEP290, RAD51B, TSPAN4, RCOR1, ADD3, EXOC4, PRG2, FANCA, RB1, PAFAH1B3, ZBTB35,
AFTPH, TRIM28, LMNB1, CNNM1, PCF11, ZC3H8, ZNF451, CANX, ARL13B, RSPO3, CDK12, COL5A2, ACTN4, NAV3, TESC, E2F5, XRN2, YTHDC2, PPIG, RSL1D1, RPS6KC1, ATG5, ITFG1, TSC2, NRDC,
DHCR7, PCSK6, RHBDD2, ETS2, CEP350, DLGAP5, USP24, RTN4, UGDH, IDE, INPP5A, PYGB, ANXA2, ABLIM1, TAF15, ZMAT4, DNMT1, TOR1AIP2, GXYLT1, SMIM14, RPL39, ACAP2, SEC23A, FRYL, KRT7,
DERA, SETD5, MFSD12, WNT7B, GLG1, PTCD3, RBMS1, REV1, HECW2, KDELR1, ARL15, SLF1, MTCH2, LRP11, DNAJB14, TNFRSF1A, ODR4, UBXN2A, TLE1, RSRP1, NCAPD2, ENOSF1, HSPG2, VPS13C, MGST1,
RGS17, DUT, ALDH3B1, SCD, ELOF1, CDR2, MED13, AKR1C3, PLCD3, WWTR1, PLEC, NCBP2, SFTPA2, GIPC1, SPECC1, CERS2, ZNF133, CUEDC1, NIPSNAP1, P4HB, TLE5, GCLC, RBM47, TOP2B, SUMO2,
SET, GIGYF2, TRAPPC9, CCNY, CPSF7, MBNL3, ABCC2, CGGBP1, PON2, GALNT14, MAST4, MKLN1, RICTOR, BSG, EZH2, AP1S3, MGAT5, FBXO34, ANXA1, ARHGAP11B, UPF2, TRIP11, COMMD10, CENPE, PLS3,
ARL3, SPG21, HECTD4, FAF1, ZNF335, NQO1, MAML2, TBCA, HDAC8, CENPF, DYNC2H1, PLEKHA5, SIPA1L3, ABL1, ARHGAP12, MYLK, MYO10, SMARCC1, ARPC3, ACIN1, EEF1D, CSTF3, YWHAB, PCNX4, LOC112694756,
TOM1L1, VEZF1, GPX2, ARID1A, PRMT1, DNA2, TNFRSF21, POLA1, ZC3H13, METTL2A, ITGB5, USP37, BRIP1, FNBP4, SIPA1L1, CCDC88A, NRCAM, THG1L, SEPTIN9, VCF1, TACC1, NDUFAF5, PPP2R1B, GCLM, TFRC,
ACTG1, ZHX3, DIS3L2, CEP128, LDHA, SLC7A5, PRKDC, TMEM44, GBE1, CBFA2T2, PALS1, CUL1, KLF12, AKR1B10, HSP90AB1, MSL2, UBA52, TM4SF20, IQGAP1, DTL, DOCK1, LRRFIP2, GRAMD1B, RBBP8, TFCP2,
TRAP1, FKBP3, YIPF4, SIPA1L2, LDAH, PFN1, IQCB1, EIF2S1, POTEF, CYRIB, CMTR2, MMS22L, BCKDHB, DEPDC1B, PRDX1, MAP7, TBCK, AAK1, FANCD2, HNF4G, TRIOBP, VTA1, TEX9, TNRC18, USP9X,
LRRC28, POLR2L, PTDSS2, IL6ST, LHFPL2, SSH2, GTF2IRD1, ROCK2, PGAP1, CD320, BCAS3, ANKS1B, CDIN1, BRD4, NUAK2, MAPKBP1, SHTN1, CHCHD10, RGS3, PI4KA, PPP4R3A, GLCE, PPM1G, NIPA1, WDSUB1,
PHACTR4, VAPB, NKTR, NBEA, STRN, TMEM135, UBAC2, EGLN1, SPIRE1, GPATCH8, PLD5, DHX9, ZNF609, ECI1, MPZL1, SEM1, TWIST2, REEP5, HECW1, SH3D19, CALR, EIF4G3, GPR39, CERT1, PHIP

Down-regulated or lower (499):
NAV1, FRS2, ATXN1, FHIT, ERBB3, ACYP2, UBA1, KDSR, DIP2B, FER, MAP3K21, MAP3K14, ATRX, COP1, HDLBP, HNRNPU, ATAD2B, CLCN7, RFX3, TBL1XR1, CRIM1, CCDC12, ERC2, GARRE1, NPEPPS,
FOXN2, AP3B1, EHBP1, ANKFY1, NF1, MARF1, GCNT2, EXOC2, TUG1, RBPMS, MGLL, FMN1, NUP107, TRIO, CLSTN1, ST6GAL2, EXT1, MICU1, CCNT2, KLF13, GPRIN3, VPS54, VAPA, SLC38A2, PAFAH1B2,
GMPS, EDARADD, ZNF277, PPP1CA, SLC25A13, TMTC2, KIF5B, NINL, PTER, ADCY9, ATM, FAM177A1, SLC2A13, IL13RA1, ATXN3, TUBGCP3, NCOA1, AVL9, AFF1, PVR, SAE1, ABCC4, VDAC2, VCAN, C2CD5,
KANSL2, TXNRD1, SMARCA1, EIF3D, ENSA, CA12, TSLIG1, IL18, AKT3, LARP4B, WWC2, SUMF1, EEF2, TOPBP1, EIF4G2, TMEM156, ZSWIM7, RPS16, HIPK3, SPATS2, MUC5B, FAM133B, TRAM1, TNS3, ZFAND6,
EVA1C, BAZ2A, TUT4, KMT5B, CEP89, URI1, PABPC1, PDLIM5, NFAT5, THSD7A, GMDS, MEGF9, RPL8, KIAA0319, SUPT6H, YME1L1, VPS8, GALNT10, NUCKS1, MAP4K5, PIR, CS, RPL31, NPM1, ALMS1,
LACTB2, CAMK1D, SPPL2A, ZNF331, NECTIN2, C1RL, SLC23A1, PAIP2, PCDH9, GRID1, RAP1B, IGF1R, ALCAM, MRPL13, BTBD9, BTRC, PPP1R12A, MTUS1, CACNG8, FAF2, UGGT1, RNF149, SMC6, CPEB4, TK1,
TIMP1, ARID2, IMMP2L, ZNF618, RPL27, ACBD5, AUTS2, PDE8A, ANXA7, LSM14A, FBXO11, RBM3, UBE2B, DENND4C, FTH1, DSCAM, DGKD, PUM3, LRP10, GPCPD1, SEC63, EIF2AK2, ARHGAP26, KLF5, METTL16,
OPHN1, P3H4, DDX6, CSTPP1, R3HDM1, DUSP16, ARHGDIA, DCAF1, SYMPK, ICE2, FOXP1, DNAJC3, METAP2, TOGARAM1, SNX14, HERC1, NTRK3, TSPAN14, RAB31, SRGAP1, CD2AP, CEP85L, TTC3, CXCL5, THRAP3,
PSD3, SMCHD1, GPRC5A, RSRC1, IGF2BP2, SMAD2, HGD, PLA2G4A, SLC71A2, RDH10, AIG1, LRP8, KIDINS220, VRK2, THSD4, WDR72, TMEM245, VCP, ZNF106, NTN4, PCNX2, ARHGEF3, CHD9, ASAP1, SLC12A2,
PDE4D, MRPL19, NGLY1, MYH9, KLF10, LPGAT1, SIRT2, SURF4, KIF21A, SMURF2, SLC41A2, SNX25, SLC25A37, AHCYL2, CCNT1, CKAP5, EIF4G1, ASH1L, RPS14, LGALS12, ITFG2, RNASE12, PDSS2, LDLRAD4, WNK1,
DROSHA, GAREM1, PDXK, FTSJ3, PARP4, UGCG, ANKRD44, ATP2B1, MYO1E, SLA2, BASP1, HARS1, FZR1, SNRPA, TUBB, MDFIC, BLVRB, REPS1, ARHGAP35, HS2ST1, MIER1, RPS17, RHBDF2, SOS1, FAM114A1,
CLNS1A, ARB2A, NR3C1, INO80D, TBX18, G3BP2, SMAD3, SFXN5, SLC25A3, MAP4K3, CAPZA1, ELMOD3, JAK1, TPM4, SREBF2, EZR, FBXW7, TFPI, PAPSS2, DHX32, VCL, ZNF644, KRT81, HNRNPL, GTF2I,
CSRP1, YLPM1, RABGAP1L, COPA, ENO1, CDC42BPA, MEIS3, MAP3K20, AKAP13, UBL4A, ARHGAP5, RACK1, PUM2, DYNC1H1, ACBD6, ATXN2, XRN1, MTHFD1L, TMCC1, ASPH, PMEPA1, CCDC57, SMC4, SERINC5, RRBP1,
TPR, WDR82, PLAUR, TMOD3, UBE2D2, CUX1, RPS8, UTP6, ARIH1, DAPK1, ZBTB4, EIF3A, HSD17B11, NSMCE2, DMTF1, ARHGEF28, RPS9, ZNF254, TALDO1, MECP2, DNAJC2, PTPRM, RAPGEF1, KRT18, PLIN4,
SEPTIN6, ARID4B, YIPF5, NENF, RPS4X, RPLP1, BORCS5, SKIL, RANBP17, LPP, LPCAT3, EPS8, CDC42SE2, AHI1, RPS7, CAMKMT, RPL15, TBC1D22A, MPRIP, PUM1, GDNF, KDM5B, PDE10A, TNS4, EFNA5,
CLINT1, MISP, CP, CD46, UBE2M, BCL9L, LDHB, PACS1, SMOX, SNX27, NR4A1, FCHSD2, ZBTB7A, RNF217, ALDH3A2, LIMS1, ANO5, ATP6V0A1, GSTCD, MUC5AC, MGST3, EML4, TBC1D8, KIF13A, NUMB,
STIL, SINHCAF, CYB5B, KLHL5, TC2N, PHLPP2, PDE1C, EYA4, BAZ2B, APPBP2, FGG, SCN9A, CACNA1D, CYFIP1, UBTF, GFPT1, CSNK1A1, IGF2BP3, GPHN, TYW1, CHORDC1, TPCN1, RASAL2, CNTNAP3B, MDM2,
DOCK5, TBCD, MTFMT, SH3RF1, TRAF3, PRKAG1, TMEM263, RHPN2, GOLGB1, COG5, SERPINE1, LARGE1, RNF103-CHMP3, LGR4, NSD3, RAB1A, SENP5, RPS6KA3, ITGA3, LDLR, LAMB1, RARRES1, RAB6A, VMP1, VSIG10,
CLIP1, DFFA, SLC33A1, NDFIP1, DNAAF9, CLU, AGR2, SPICE1, AKAP12, CLTA, ZNF282, VPS13A, GSR, ZSWIM6, RPS2, ATP6V1A, ANO6, JPT1, SMG1, PCCA, LUC7L3, NETO2, RAPH1, MORF4L2, KCNJ14,
ARL5B, ATP6V1E1, PRKAA1, CPEB2, PRKCSH, DUSP5, VPS37A, BTAF1, KIFC3, RPL30, PTPN4, DNM2, ABCC3, BIRC6, ARF1, FLNB, CST3, SMG6, MORF4L1, BCL2L1, CAPNS1, DHRS3, IGSF1, NPLOC4
